# Osimertinib (mesylate)_NCI-H661

Organism: Homo sapiens
Source: Harmonizome dataset Tahoe Therapeutics Tahoe 100M Perturbation Atlas
Set type: drug perturbation
Association: gene-drug perturbation associations by differential expression of gene following drug perturbation
Measurement: gene expression by RNA-seq

Osimertinib (mesylate) perturbation in NCI-H661 cell line (Tahoe Therapeutics)

Increased expression (100):
- PTMA (prothymosin alpha)
- HSP90AA1 (heat shock protein 90 alpha family class A member 1)
- HSP90AB1 (heat shock protein 90 alpha family class B member 1)
- PCLO (piccolo presynaptic cytomatrix protein)
- TMSB4X (thymosin beta 4 X-linked)
- EEF2 (eukaryotic translation elongation factor 2)
- VIM (vimentin)
- RPL35A (ribosomal protein L35a)
- RPS12 (ribosomal protein S12)
- RPL23 (ribosomal protein L23)
- FTH1 (ferritin heavy chain 1)
- HSPD1 (heat shock protein family D (Hsp60) member 1)
- EIF5AL1 (eukaryotic translation initiation factor 5A like 1)
- PA2G4 (proliferation-associated 2G4)
- RPL26 (ribosomal protein L26)
- CNRIP1 (cannabinoid receptor interacting protein 1)
- MYL6 (myosin light chain 6)
- RPL12 (ribosomal protein L12)
- PCBP2 (poly(rC) binding protein 2)
- TENM2 (teneurin transmembrane protein 2)
- SFTPA2 (surfactant protein A2)
- NFKBIA (NFKB inhibitor alpha)
- RPL11 (ribosomal protein L11)
- CDH19 (cadherin 19)
- NACA (nascent polypeptide associated complex subunit alpha)
- LRRC4C (leucine rich repeat containing 4C)
- SAMD4A (sterile alpha motif domain containing 4A)
- RPL9 (ribosomal protein L9)
- PSMA7 (proteasome 20S subunit alpha 7)
- CTNNA3 (catenin alpha 3)
- PDIA6 (protein disulfide isomerase family A member 6)
- RPS3 (ribosomal protein S3)
- B2M (beta-2-microglobulin)
- RPL37A (ribosomal protein L37a)
- YBX1 (Y-box binding protein 1)
- EIF5B (eukaryotic translation initiation factor 5B)
- CTSB (cathepsin B)
- DNAJA1 (DnaJ heat shock protein family (Hsp40) member A1)
- GALNTL6 (polypeptide N-acetylgalactosaminyltransferase like 6)
- TMSB10 (thymosin beta 10)
- SSRP1 (structure specific recognition protein 1)
- XPO1 (exportin 1)
- RPS14 (ribosomal protein S14)
- LURAP1L (leucine rich adaptor protein 1 like)
- HMCN1 (hemicentin 1)
- RPS26 (ribosomal protein S26)
- TOMM20 (translocase of outer mitochondrial membrane 20)
- APOE (apolipoprotein E)
- RSL1D1 (ribosomal L1 domain containing 1)
- NTM (neurotrimin)
- ATP5F1E (ATP synthase F1 subunit epsilon)
- ADM (adrenomedullin)
- HNRNPA1 (heterogeneous nuclear ribonucleoprotein A1)
- RACK1 (receptor for activated C kinase 1)
- DDIT4 (DNA damage inducible transcript 4)
- SNAPC1 (small nuclear RNA activating complex polypeptide 1)
- PLOD2 (procollagen-lysine,2-oxoglutarate 5-dioxygenase 2)
- SRRM2 (serine/arginine repetitive matrix 2)
- XPOT (exportin for tRNA)
- TCEA1 (transcription elongation factor A1)
- HDGF (heparin binding growth factor)
- HNRNPDL (heterogeneous nuclear ribonucleoprotein D like)
- AFAP1 (actin filament associated protein 1)
- ERRFI1 (ERBB receptor feedback inhibitor 1)
- SNX3 (sorting nexin 3)
- CTNNA2 (catenin alpha 2)
- EIF4B (eukaryotic translation initiation factor 4B)
- ID1 (inhibitor of DNA binding 1)
- FILIP1 (filamin A interacting protein 1)
- MYH9 (myosin heavy chain 9)
- NPM1 (nucleophosmin 1)
- CCN2 (cellular communication network factor 2)
- ZFP36 (ZFP36 zinc finger CCCH-type)
- SREBF1 (sterol regulatory element binding transcription factor 1)
- ARRDC3 (arrestin domain containing 3)
- SEM1 (SEM1 26S proteasome subunit)
- TPM3 (tropomyosin 3)
- SERF2 (small EDRK-rich factor 2)
- TARBP1 (tRNA guanosine 2 -O-methyltransferase TARBP1)
- SCFD1 (sec1 family domain containing 1)
- RPL27 (ribosomal protein L27)
- CHMP5 (charged multivesicular body protein 5)
- CBX3 (chromobox 3)
- ATF4 (activating transcription factor 4)
- CALR (calreticulin)
- NIPA1 (NIPA magnesium transporter 1)
- RAI1 (retinoic acid induced 1)
- SDF4 (stromal cell derived factor 4)
- CALCR (calcitonin receptor)
- RPS8 (ribosomal protein S8)
- MCM3 (minichromosome maintenance complex component 3)
- COX7A2 (cytochrome c oxidase subunit 7A2)
- H4C15 (H4 clustered histone 15)
- ZFP36L1 (ZFP36 like 1 zinc finger CCCH-type)
- GRIA2 (glutamate ionotropic receptor AMPA type subunit 2)
- SENP1 (SUMO specific peptidase 1)
- RNASE1 (ribonuclease A family member 1, pancreatic)
- RPLP2 (ribosomal protein lateral stalk subunit P2)
- DHFR (dihydrofolate reductase)
- PABPN1 (poly(A) binding protein nuclear 1)

Decreased expression (100):
- PEG10 (paternally expressed 10)
- ADGRL2 (adhesion G protein-coupled receptor L2)
- DST (dystonin)
- ZNF292 (zinc finger protein 292)
- TSC22D2 (TSC22 domain family member 2)
- ZFAND3 (zinc finger AN1-type containing 3)
- GAPDH (glyceraldehyde-3-phosphate dehydrogenase)
- CDH6 (cadherin 6)
- COL5A2 (collagen type V alpha 2 chain)
- RERE (arginine-glutamic acid dipeptide repeats)
- CDH10 (cadherin 10)
- CADM2 (cell adhesion molecule 2)
- SRP54 (signal recognition particle 54)
- PABPC1 (poly(A) binding protein cytoplasmic 1)
- FOXP2 (forkhead box P2)
- HSPA5 (heat shock protein family A (Hsp70) member 5)
- COL3A1 (collagen type III alpha 1 chain)
- CLTC (clathrin heavy chain)
- BACH2 (BACH transcriptional regulator 2)
- TENM3 (teneurin transmembrane protein 3)
- RALGAPA1 (Ral GTPase activating protein catalytic subunit alpha 1)
- RBMS3 (RNA binding motif single stranded interacting protein 3)
- ITGB1 (integrin subunit beta 1)
- BMPR2 (bone morphogenetic protein receptor type 2)
- EMP1 (epithelial membrane protein 1)
- PDGFC (platelet derived growth factor C)
- ACTG1 (actin gamma 1)
- MEIS2 (Meis homeobox 2)
- KMT2C (lysine methyltransferase 2C)
- RLF (RLF zinc finger)
- RAB3GAP1 (RAB3 GTPase activating protein catalytic subunit 1)
- PGAP1 (post-GPI attachment to proteins inositol deacylase 1)
- ITGAV (integrin subunit alpha V)
- HNRNPK (heterogeneous nuclear ribonucleoprotein K)
- FNDC3B (fibronectin type III domain containing 3B)
- SMYD3 (SET and MYND domain containing 3)
- SEMA3A (semaphorin 3A)
- USP3 (ubiquitin specific peptidase 3)
- ARL6IP1 (ARL6 interacting reticulophagy regulator 1)
- GNB1 (G protein subunit beta 1)
- SEMA3C (semaphorin 3C)
- POLR2A (RNA polymerase II subunit A)
- NFAT5 (nuclear factor of activated T cells 5)
- IMMP2L (inner mitochondrial membrane peptidase subunit 2)
- SRPK2 (SRSF protein kinase 2)
- ATP5F1B (ATP synthase F1 subunit beta)
- ANKRD33B (ankyrin repeat domain 33B)
- HDAC9 (histone deacetylase 9)
- ENAH (ENAH actin regulator)
- DPYD (dihydropyrimidine dehydrogenase)
- CSE1L (chromosome segregation 1 like)
- ADAM9 (ADAM metallopeptidase domain 9)
- HMGA2 (high mobility group AT-hook 2)
- TLK1 (tousled like kinase 1)
- KPNB1 (karyopherin subunit beta 1)
- APP (amyloid beta precursor protein)
- KHDRBS1 (KH RNA binding domain containing, signal transduction associated 1)
- TXNRD1 (thioredoxin reductase 1)
- NCOR1 (nuclear receptor corepressor 1)
- RHEB (Ras homolog, mTORC1 binding)
- UBR5 (ubiquitin protein ligase E3 component n-recognin 5)
- ARID4B (AT-rich interaction domain 4B)
- JMJD1C (jumonji domain containing 1C)
- ACTR2 (actin related protein 2)
- FBXO11 (F-box protein 11)
- CAMKMT (calmodulin-lysine N-methyltransferase)
- PRKDC (protein kinase, DNA-activated, catalytic subunit)
- FIGN (fidgetin, microtubule severing factor)
- NIPBL (NIPBL cohesin loading factor)
- MARCHF6 (membrane associated ring-CH-type finger 6)
- RAD21 (RAD21 cohesin complex component)
- ROBO1 (roundabout guidance receptor 1)
- PRKD1 (protein kinase D1)
- DYRK1A (dual specificity tyrosine phosphorylation regulated kinase 1A)
- ANXA2 (annexin A2)
- YES1 (YES proto-oncogene 1, Src family tyrosine kinase)
- TOP2A (DNA topoisomerase II alpha)
- GNAS (GNAS complex locus)
- PUM1 (pumilio RNA binding family member 1)
- CXADR (CXADR cell adhesion molecule)
- NR6A1 (nuclear receptor subfamily 6 group A member 1)
- EVI5 (ecotropic viral integration site 5)
- MKLN1 (muskelin 1)
- SIK3 (SIK family kinase 3)
- ABI2 (abl interactor 2)
- TBC1D12 (TBC1 domain family member 12)
- GLG1 (golgi glycoprotein 1)
- PPP1R12A (protein phosphatase 1 regulatory subunit 12A)
- RBM39 (RNA binding motif protein 39)
- AP3B1 (adaptor related protein complex 3 subunit beta 1)
- UBE2H (ubiquitin conjugating enzyme E2 H)
- NEK7 (NIMA related kinase 7)
- PBX3 (PBX homeobox 3)
- POTEF (POTE ankyrin domain family member F)
- SEPTIN7 (septin 7)
- VAPA (VAMP associated protein A)
- SMC4 (structural maintenance of chromosomes 4)
- CLASP2 (cytoplasmic linker associated protein 2)
- CDKAL1 (CDKAL1 threonylcarbamoyladenosine tRNA methylthiotransferase)
- ACTN4 (actinin alpha 4)
